# Cholic Acid-1402 mg/kg in Water-Rat-Liver-1d

Organism: Rattus norvegicus
Source: Enrichr library DrugMatrix
Set type: genes differentially expressed in rat or human cells and tissues after a compound
Resource: https://ntp.niehs.nih.gov/drugmatrix/

Up-regulated or higher (294):
Srd5a1, Hsd17b6, Rps20, Icam1, Babam2, Mtarc2, Hexa, Clta, Spp2, Timm10b, Uqcrh, Glyatl2, Vtn, Mfsd2a, Hmga2, Lcat, Lyz2, Ilk, Glod5, Commd5, Pbld1, Cmbl, Psme1, Ndufv2, Cyp51,
Mtss1, Fmo5, Bri3, Cmc1, Atp6v0b, Cept1, Tacr1, Ndufs6, Glrx3, Itih4, Ltap1, Selenow, Fcgrt, Plaat3, Fmc1, Hsd17b10, Pts, Aspg, Kmo, Cox7b, Gnmt, Rpl10, Bola1, Cdh1, Ufsp2,
Eif3h, Med21, Ece1, Psmb3, Klf15, Tcp1, Comt, Nptxr, Tyrobp, Apoc1, Isca2, Aadat, Jade1, Gch1, Popdc2, Dgat2, Rpl13a, Id2, Irf9, Acsl4, Txn1, Faap24, Abca8a, Tmem150a, Rpl32,
Serpina11, Slc10a1, Rps5, Psma5, Prodh2, Ndufb8, Cdv3l1, Cyp3a18, Rbis, Tmem256, Sds, Prodh1, Rab29, Zfp36l2, Osgin1, Rpl39, Erlin1, Herpud1, Azgp1, Prelid1, Brk1, Cp, Rps6, Cyp2c22, Lrp11,
Nit2, Hdip1, Yrdc, Clk4, Tmem208, Ndufb7, As3mt, Tmem183a, Rps17, Baat, Fabp1, Ran, Rbp1, Plpbp, Asgr2, Snrnp25, Tmem223, Selenoh, Ung, Trak1, Ammecr1l, Plg, Adamtsl4, Adora3, Alcam,
Sult1a1, Gclm, C4bpb, RT1-Da, Fetub, Klkb1, Emc3, Cfi, Serpina3n, Zfp638, Mgat4b, C2, Rpl23, Sertad1, Serping1, Pop5, G0s2, Atp5f1a, Usp3, Use1, Ugt2b15, Mrpl53, Cct2, Cd302, Hspb8,
Itih3, Sephs2, Psmb7, Cyp2e1, Selenof, Txndc12, Akr1c14, Ctbs, LOC682398, Pdia5, Ube2l6, Ftcd, Akr1d1, Furin, Amacr, Krcc1, Gls2, Rack1, Tm4sf4, Tm9sf2, Ctsc, Sar1b, Mgst1, Rab11a, Tmt1a,
Fgb, Upb1, Nr1i2, Psmc2, Slc6a13, Sult2a1, Fahd2a, Havcr1, Tbca, Il1rap, Scarb1, Bcap31, Adra2b, Abcc2, Rpl35a, Hp, Rps8, Ppp4r3a, Orm1, Slco2b1, Rab17, Slc25a30, Psmb4, Timm8a1, Hsd17b2,
C4bpa, Acy1, Fbp1, Acox1, Mat1a, Mcrip2, Nop53, Serpina10, Hypk, Gnpnat1, Gne, Os9, Tgoln2, Uox, Cfap20, Cnn3, Rpsa, Ang, Akap4, Asgr1, Churc1, C18h18orf32, Txndc15, Glul, Eci3,
Ahcy, Rnase4, Fth1, Rcl1, Sdc2, Emc6, Atp5mf, Zfand6, Chpt1, Pfdn5, C1galt1c1, Nrbp2, Ciao2a, Stat2, Maob, Cbs, Retsat, Wbp1l, Serpina3m, Slpi, Mocs1, Dapk1, Lurap1l, Rps7-ps20, Dpyd,
Serf2, Ugp2, Sorbs1, Alb, Smpdl3a, Rps15, Hmgb1, Pdcd6ip, Ndfip1, C1qc, Pabir1, Zfp36l1, Rida, Ccl22, Oas1k, Chmp5, Eif4a1, C1s, Usp18, Mst1, Kcna2, Lcn2, Lipc, C1qb, Map2k5,
Eef1b2, Commd6, Psmb10, Son, Pld2, Mbl1, Rpl12, C3, Nupr1, Timm10, Hspa8, Tgm2, Nlgn2, Etfb, Apcs, Cyp4f6, Anapc11, Pdcd2, Hspe1

Down-regulated or lower (306):
Rnf5, Mrpl43, Stt3b, Gdi2, Lhpp, Acox2, Atp5f1c, Lypla2, Etf1, Cisd1, Fam162a, Parp16, Hacd2, Znrf1, Mif, Csad, Sars1, Swi5, C1qa, Atp5mc1, Apoa2, Ube2z, Atp5pb, Asic3, Rdh11,
Me1, Smim14, Fkbp11, Pfkfb1, Rnf8, Gjb1, Nit1, Serp1, Pxmp2, Creg1, Ddc, Ndufb10, Creld2, Mrps9, Arhgef19, Fam98a, Tsc22d1, HSD3B, Bckdhb, Ttn, Mrpl17, Slc16a1, Gamt, Mrps24, Pttg1ip,
Chka, Hao2, Crot, Cavin3, Ppp2r1b, Mrps16, RGD1565157, Tmed9, Col4a1, RGD1564906, Sparc, Tln2, Ccs, Acadm, Tubb4b, Trap1, Adh1c, Ldhd, Mrps11, Ndufa5, Ssna1, Nt5e, Erp29, Gda, Hprt1,
Acsl1, Cd14, Ndufb11, Sec11a, Pxmp4, Gstt3, Gc, Hspa5, Mpc1, Scp2, Sdhb, Ugdh, Akr7a3, Sccpdh, Spcs3, Idi1, Mrfap1, Mrpl16, Plpp3, Gckr, Bcas2, Crem, SULT1C1, Acat1, Apoa1,
Psma1, Mpnd, Serpind1, Atp5mc3, Adi1, RGD1309362, Slc19a2, Slc22a1, Cela1, Depp1, Acadl, Cops9, Gstm1, Gsta3, Yipf1, Slc22a18, Rpl18, UGT1A6, RGD1561181, Prdx1, Insig2, Rps11, Clpx, Pdia3, Rrp7a, Rdh7,
Urah, Psmd4, Sec11c, Cyp2c11, G6pc1, Proc, Pck1, Itpa, CES5, Atp5f1d, Vkorc1, Acsl3, Pyroxd2, Ei24, Nsdhl, Bsg, Micos10, Ppp1r3c, Taldo1, Atp6v1c1, Ldhal1, Tmem205, Nfatc4, Cth, Pnrc1,
Pgam1, Ssr2, Fads2, Carhsp1, Nr1h4, Psmd6, Echs1, Cyb5a, Apoe, Ethe1, Rcbtb2, Sult1e1, Echdc1, Hmgn1, Pmvk, Sert1, Pecr, Grhpr, Psmd3, Mtch2, Rnls, Cyp2a2, Lias, Pdk1, Cxxc5,
Serpini2, Anapc2, Acaa2, Sc5d, Psmg1, Tspan31, Mrps14, Mrps12, Wfdc2, Cycs, Tmem53, Tpt1, Ccl6, Pigr, Sumo3, Vps29, Mrpl10, Snw1, Rab38, Mrps5, Dio1, Mrps7, Ptgr1, Ttc13, Rps19,
P4hb, Ubl4a, Psma6, Ca3, Ttc1, Ldha, Fads1, Hadh, Cdc42, Pebp1, Ppa1, Stac3, Sigmar1, Mlycd, LOC302085, Msrb1, Dpys, Psmc1, Fmo1, Sdf2l1, Tmbim6, Cyp3a23-3a1, Cyp7a1, Ppm1a, Acp2,
Gbe1, Ephx2, Arl8b, C1qbp, Tmem97, Decr1, Psma4, Sdf4, Manf, Bmal1, Stard10, Timm23, Cdh17, Apoa5, Cyp2f4, St3gal6, Uqcrc2, Ccdc47, Smpd1, Tst, Tuba1b, Wbp2, Immt, Rarres2, Acly,
Lman1, Notch2, Dnajc3, Prph, Abhd8, Kynu, Mrps25, Nipsnap1, Pgap6, Nipsnap3a, Rad23b, Rpl10a, Mtarc1, Mrpl42, Otc, Ndufs7, Avpr1a, Rpl6, Gsta2, Abi1, Vamp4, Bkgd, Canx, Slc25a20, Msmo1,
Sod1, Hrg, Shmt2, Nrep, Marchf6, Copb2, LOC120101643, Yipf5, Selenop, Srsf11, Mrps35, Fasn, Dohh, Fabp7, Ghdc, Adipor2, Serpina3c, RGD1563521, LOC685548, Pgk1, C9, S100b, Pon1, Cyp1a2, Cideb,
Katnbl1, Hsd3b7, Cdc50a, Cox19, Ephx1
